# ST8SIA4

Organism: Homo sapiens
Source: Harmonizome dataset LINCS L1000 CMAP CRISPR Knockout Consensus Signatures
Set type: gene perturbation
Association: gene-gene associations by differential expression of gene A following perturbation of gene B
Measurement: gene expression by L1000 assay

ST8 alpha-N-acetyl-neuraminide alpha-2,8-sialyltransferase 4. The protein encoded by this gene catalyzes the polycondensation of alpha-2,8-linked sialic acid required for the synthesis of polysialic acid, a modulator of the adhesive properties of neural cell adhesion molecule (NCAM1). The encoded protein, which is a member of glycosyltransferase family 29, is a type II membrane protein that may be present in the Golgi apparatus. Two transcript variants encoding different isoforms have been found for this gene. [provided by RefSeq, Jul 2008] (NCBI Entrez Gene Database, 7903)

Increased expression (250):
ATF3, LGALS13, KRT19, GLOD4, MSLN, MAL, CXCL8, ZDHHC6, ARID4A, TNFSF10, GABRP, MT1F, MT1M, TRIM22, CLDN10, CES1, DHRS2, PRKCQ, MT1HL1, ISG20, IKBKE, MT1G, ANXA1, PLSCR1, FXYD3,
CTSE, ABLIM1, MT1E, MT1X, MT1H, LAMP3, SERPINA1, FZD6, CCL20, PLLP, BTF3P11, TCIM, SLC1A1, KCNJ16, SCGB1A1, WFDC2, SERPINA3, BTG2, CXCL6, ALCAM, MYBPC1, ADI1, FBXO11, CHEK2, VRK3,
S100A10, UGT2B28, TMEM231, CD55, LGALS3BP, CRABP1, VLDLR, SORL1, TPK1, RGS4, SAT1, MMP7, ADAT1, TM4SF1, TAGLN2, MT2A, AKAP7, TMEM100, ADPRM, TNNC1, HAUS4, CCT4, F3, GNAS, TXNL4B,
LYZ, TACSTD2, DUSP11, CD59, PLAAT4, MYO1C, LTF, GAPDH, ALDH1A1, SORBS2, GYPC, CD69, SERPINB1, SFTPA2, CSTA, IL33R, PITX3, IL1RN, H1-0, CCK, KRT7, BCL2A1, CCDC28A, SPRR3, MCL1,
OPTN, KARS1, SELENOW, PFDN5, LBH, SLC4A4, FLRT3, FHIT, NEBL, CXCL5, MRPL19, ASS1, TGIF1, PENK, EGR3, PPP1R15A, IFI27, TEX10, IFT52, ABCB1, XYLT1, TSPAN1, LMO2, CHGB, DYRK4,
POLR2D, VWA5A, FOSL2, DIRAS3, DLK1, ERGIC3, CMAHP, CRIPT, HBB, ERP44, LTA4H, COX7A2L, FCN3, RPL36, PDZK1, SP100, GCA, KDM5D, DAZAP2, CD200, CAPG, CD3D, LY6H, BAMBI, GUCY2C,
C3, DEPTOR, DYNC2LI1, CASP7, TXNDC9, SGK1, ANXA3, TLCD3A, RSL24D1, ATRAID, SERPINB8, FMO5, CORO1A, SLPI, IL1A, FHL1, PEX12, CNOT8, LCN2, THYN1, LAMC2, HPD, UGT2A3, TNFAIP3, TASP1,
CXCL13, CTSC, MAP3K7CL, PEX11B, ODAM, SMAGP, CCNB1IP1, CCNG1, GREB1, LIPT1, DCHS1, TMEM255A, EIF1AY, TMOD1, FLT3, ATG5, TSC22D1, CYP27A1, RAB8B, MUC5AC, KLF2, EPCAM, AGT, CYP27B1, TREM1,
C7, DHTKD1, CETN2, MUC5B, EPN2, FEZ1, STIMATE, NDFIP1, DUSP22, TRIP6, TIMM22, PTHLH, RBM34, POT1, VAMP8, CFI, STAT4, SMAD3, TM4SF4, EIF3F, TMEM242, ICAM2, ACAA1, SFTPD, SELL,
DIO1, PDIA3, TSPYL5, PCSK1, GABARAPL1, GEMIN2, CACNA1D, ELF5, DAXX, IER2, IFT46, H1-10, IL32, CYP3A5, COX4I1, SLC2A10, SINHCAF, PSMB8, PPP2R3C, GMPR2, DNAJB1, AOX1, PHB2, ZBED8, FGG

Decreased expression (250):
DEGS1 USP7 FRZB SEMA3C FASN CTSK COLEC12 PTK2 COL6A2 TWIST1 TPD52 COL6A1 LOXL2 XIC RXRA SNAI2 TIMP3 BASP1 NVL TCF4 AEBP1 NID2 NDRG1 EFNB2 CPE
ZNF395 SLC38A1 LAMA5 APOD COL5A2 NBPF10 ZEB1 CASP2 NFKBIE MRPS16 STC1 FBLN1 RNASE1 MAF THY1 CLU ATP5ME FGFR3 PLXNA1 GJA1 PDGFRB PCDH9 SDC3 LAMB1 MARCKS
SLC75A1 SLC39A6 ANGPT2 HK1 CAV1 CBX1 CLEC2B SEPTIN10 ANGPTL2 COMP COL4A2 FBLN2 PLEC PMP22 GOLGA8A COXFA4L2 CYP26B1 MBL2 CEL KIAA0930 RCAN2 COL3A1 LPCAT1 RHOBTB3 HIC2
MPRIP ELN ACTN4 TBC1D9 SLC16A6 PCGF3 ADGRF5 SNX7 SELENOP PFKL NEFH MID1 CGA IPO13 CALD1 ABCA2 PGF VCL TENT4A CHST2 KIF5B CDH11 ANGPTL4 SLC20A1 RAPSN
BRD4 SLC29A1 DLG5 ZKSCAN1 SLC6A8 AGRN SEMA3F PDPK1 P4HA1 COL6A3 PTP4A3 OLFML2B INHBB MXRA5 DAAM2 SCRIB FLT1 F13A1 PLXDC1 MAP7 KRT14 ACKR3 NCOR2 NOTCH3 VEGFA
GOLIM4 EIF4G3 AMOTL2 SMC1A DHFR TGFBI SLBP PLXNC1 TLN1 PLS3 NEAT1 ABCG1 JAG2 APOLD1 WSB1 COL5A1 FABP5 TCFL5 DACH1 GAS2L1 EGLN3 FAF2 HLA-DQA1 PNN CD99
SPARCL1 SLC7A5 COL4A5 PCOLCE RPS6KA5 CXCL9 TENM3 NCKAP1 COL1A2 GEM PFKFB3 CD248 GNA11 NOTCH2NLA KLHL21 DOCK9 ADD1 COL18A1 RALGDS GAS6 SON RB1 HILPDA PGAM1 LOX
CD209 NSD2 KANK2 DYSF BLNK JAG1 PEG10 MXRA8 ZZEF1 CCNG2 SYNJ2 SGMS1 COL16A1 CLEC3B PBX3 CP NDUFA6 TXLNA DCLK1 EPHB2 PRRC2A PLCB3 SPRY2 RTN2 NETO2
NAA15 KIAA0232 SCUBE2 PLXNB2 FBXW12 CCNL2 MAEA CD320 CCL13 TNK2 FLNC SYNGR3 HNRNPA3 FST CRABP2 PLEKHM1 ENOPH1 SAR1A BRD2 MMP2 TPSAB1 DUSP7 PAXIP1 ATP7A ZNF91
ENPP2 RASGRP3 FERMT2 SERINC5 KIF1B CDA TBL1X CHN1 TMEM184B RNF4 IGF2BP3 LIMCH1 STAB1 NUTF2 ADARB1 FKBP9 UBA1 DMXL2 DGS2 PDGFRA ZSWIM8 FBN2 ADCY1 HNRNPL DKFZP586I1420

Link: https://ncbi.nlm.nih.gov/gene/7903
